Organism: Homo sapiens
Source: Harmonizome dataset Carcinogenome Chemical Perturbation Carcinogenicity Signatures
Set type: small molecule perturbation
Association: gene-small molecule perturbation associations by differential expression of gene following small molecule perturbation
Measurement: gene expression by L1000 assay

Increased expression (9):
WFS1, TLR4, ST3GAL5, WIF1, CCR2, RRS1, GNA15, GPR65, TIAM1

Decreased expression (11):
TUBB6 ACOT9 HMG20B GDF15 PTK2 BASP1 XPNPEP1 SLC35F2 RGS2 G3BP1 RAB9A

Gene set: CRCGN015_MCF10A.WT.HP_24H:E21
n,n??=-diacetylbenzidine 11.36 um perturbation at 24 h in MCF10A.WT.HP (Carcinogenome)
